Tremorine
Homo sapiens, Enrichr library LINCS L1000 Chem Pert Consensus Sigs

Set type: genes differentially expressed after treatment with a drug or compound
Resource: https://maayanlab.cloud/sigcom-lincs/#/Download

Up-regulated or higher (243):
ACOT9 ACP6 ADD3 ADGRG2 AEBP1 AGPAT5 AK4 AKAP12 ALOX5 ALOX5AP ANGPT1 ANKRD11 ANO1 ANP32E ANPEP ANXA3 APMAP ARAP2 ARHGAP29 ARHGDIB ARHGEF10 ARHGEF40 ASPA AURKB AZU1
B4GALT5 BAD BANF1 BANP BASP1 BET1 BEX3 BHLHE41 BSPRY BST2 C5AR1 CAMP CCNA2 CCNB2 CD9 CDC42EP3 CDCA4 CDCP1 CDKN2A CDS1 CEACAM8 CEP170 CHGB CHMP6 CILP
CKS2 CLEC5A CLU COL10A1 COL4A5 CPOX CPVL CST7 CTSG CXCL12 CXCL14 CXCL2 CYBA CYCS CYP4F3 DAXX DEFA4 DKK1 DLD EEF1D EHF EIF1B ESF1 ESR1 ESRP1
ETNPPL EVA1B EVI2A FAP FBN1 FCN1 FGF1 FIS1 FJX1 FMO1 FYB1 G0S2 GATM GCA GINS2 GOLT1B GPR37 GTF2H4 GUCY1A1 HERC5 HERC6 HMGB3 HOXB2 HOXB6 HOXB7
HOXC6 HTR2B IFI16 IFI6 IFIT1 IFIT2 IGF1 IGF2BP3 IKZF1 IL17RB IL7R KCNJ16 KIF14 KLK6 KRAS KRT19 LAMB1 LAPTM4B LDHB LEF1 LPAR1 LTF LY6E MAP3K5 MAP7
MAX MBP MCM3 MCM6 MCOLN1 MDK MEIS1 MFHAS1 MGAM MICAL2 MOBP MRPL15 MRPL42 MUC16 MX1 MX2 MYL9 NBPF10 NEFH NFATC3 NMI NOTCH2 NPY1R NR2F1 NR2F2
NRIP3 NUTF2 OAS1 OAS3 OGN OLR1 OXA1L PACSIN3 PADI2 PAXIP1 PBK PCDH9 PCP4 PDAP1 PDGFC PDGFRL PDP1 PDZD2 PEG10 PEG3 PGAM1 PHACTR2 PLSCR4 POLE2 POLR2I
PON2 PPBP PPP1R9A PRG2 PRKACB PRPF4 PSMD5 PSRC1 PTRH2 PVALB QPRT RAB40B RAD51C RAG1 RAPGEF5 RBKS RBP1 RESF1 RNASE1 RNF128 RRP8 RSAD2 S100A12 SDS SELENOP
SGCE SHMT1 SKP2 SLC19A1 SLC27A2 SMURF2 SNRPB SORD SORL1 SRPK2 SRPX SSH1 SYT1 TACSTD2 TAF9B TCEAL9 TCF12 TCN1 THBS1 THY1 TIMM9 TMEM106B TMEM158 TMEM63A TMPRSS3
TNFAIP6 TNFSF4 TOB2 TPD52L1 TRAPPC3 TRIM14 TSPYL5 TUBB6 UFL1 UNG VCAN VPS28 WASHC4 WT1 ZDHHC11 ZMYM1 ZNF264 ZNF652

Down-regulated or lower (245):
NBEA, AKR1C3, HSPH1, AHNAK, MICAL1, ARF3, STC2, FN1, CEACAM7, SPINK5, ABL1, C1S, PDGFRA, ID1, ID4, ACOX2, SERPING1, CEACAM5, SYNM, LXN, FOSB, SMAD7, CFTR, FKBP11, UCP2,
TMEM100, CLCA4, NUPR1, SELENBP1, SATB2, SPAG6, AMIGO2, DUOX2, LSM5, PTCH1, DDIT3, CCL20, FEZ1, CRYBG1, ABLIM1, LHFPL2, UFD1, TLE1, MMP12, NUDT4, FLG, RHOB, P2RY14, LGALS2, RND3,
ZC3H12A, TTN, TRIM2, TSPAN4, PIR, FBP1, LMO2, LUM, TCTA, S100A9, FOS, STX1A, AKR1B10, GMDS, SERPINB1, NCAM1, FKBP1B, SETBP1, JCHAIN, ODC1, CYB5R1, MT2A, OSTM1, NR1H3, LYZ,
TRIM29, NDRG1, FZD5, GPNMB, SLC25A15, KYNU, NUDT9, ITGAV, TNFSF9, SGK1, EPHX1, PIP4K2C, CADM1, SPRR2B, CKM, GPX3, DMD, CTH, TUBB2A, KIF5C, TRIB2, CCNI, MDFIC, SMYD2, DDIT4,
RAB33A, AKR1B1, HAPLN1, C1QB, SLC4A4, HIPK1, S100A8, GM2A, KTN1, CDKN1A, XBP1, ERCC1, CLCN3, GDF15, VCL, FTH1, MUC4, CDH1, TRPV2, KLK11, KLF4, STC1, DCX, NPTX2, IDH1,
MAGEA6, ATP6V0B, LGALS4, TP63, EFNB3, MPPED2, DST, ATP6AP1, LAT2, ANKRD10, CD38, TNFAIP3, COG7, SQSTM1, CCT2, KRT15, SERPINF1, CASP10, GPX2, SORBS2, EMP2, LIMCH1, CNN1, OSBPL10, TOX3,
HERPUD1, DENND1B, IMPA2, HHEX, WNT5A, S100A7, REG1A, WIF1, ADAMDEC1, EMP1, ENPP2, ENC1, PI3, CA2, JMJD6, EGFR, JUP, OS9, MET, MFSD1, SCN3A, LGALS3, G6PD, DES, CRCT1,
IGFBP5, MT1X, HSPA1A, FXYD6, TFRC, S100A10, ARL4A, TES, SPARCL1, AQP3, UNC13B, TMEM59, CYP1A1, CACNA2D2, RIPOR2, TARBP1, ZMIZ1, DEPP1, TMSB15A, MAGEA3, ABCC5, GRN, AGR2, FRY, TSPAN7,
CXCL9, ABCG2, HMOX1, LGR5, CHAC1, DUSP5, AKR1C2, SOCS1, CD40, JUNB, FBXO11, AKR1C1, EPS8, ASNS, CLGN, ZFP36L2, VAMP8, DMBT1, SLC67A1, JAG1, PMP22, RTN2, TSC22D3, TMPRSS2, EEF1A2,
ELF4, PALLD, ID3, CXADR, MAFB, MUC5B, CHGA, SFTPD, KLHL41, CSTA, LAMB3, ACKR3, MSX1, PFKM, CTSE, PTN, PI4KA, GPD1L, PGC, AKR1A1
